Organism: Rattus norvegicus
Source: Enrichr library TG GATES 2020
Set type: genes differentially expressed in rat or human cells and tissues after a compound
Resource: https://toxico.nibiohn.go.jp/english/

Genes (226):
Abcc4 Abhd2 Acat2 Dap Acp3 Acsm2 Adgrv1 Adh7 Adipor2 Adora2b Agxt Ahsp Akap8l Akr1b7 Akr1c3 Akr7a3 Alas2 Aldh1a1 Aldh1a7 Aldh1b1 Aldh1l1 Alox15 Amacr Ano7 Anpep
Anxa2 Anxa7 Aox1 Apoa4 Arpp19 Asns Tat Atp2b2 Atp2c1 Atp5if1 Bcl6b Bmf C11h21orf91 Ca2 Ca3 Cachd1 Cant1 Capg Cavin3 Ccnl2 Cd14 Cd276 Cd63 Cdr2 Ces1d
Chchd6 Cltb Crat Creg1 Crem Crot Cryab Cryl1 Cyfip2 Cyp17a1 Cyp1a1 Cyp1a2 Cyp2j4 Cyp4v3 Cystm1 Dennd2a Dhcr7 Dnase2b Echdc1 Eef2k Efna5 Entpd5 Epb41 Ephx1 Ethe1
Fhl2 Fzd1 Gas5 Gchfr Gclc Glyatl2 Gnmt Gpatch4 Gpr146 Gpx2 Grin2c Grtp1 Gsr Gsta3 Gstm3 Gstm4 Gstm7 Gstt3 H1f0 H6pd Hbb-b1 Hemgn Hibch Hmox1 Hsd17b6
Htatip2 Hycc2 Hyls1 Igg-2a IGHM Ildr2 Inhba Inhbe Kcnj15 Krt87 Kxd1 Lcn2 Lipc LOC100912031 LOC100912093 LOC100912602 LOC102555825 LOC134484068 LOC501038 Lox Lrtm2 Ltbp4 Ltc4s Mafb Manba
Me1 Mgat4b Mgst2 Mlec Mlxipl Mmp12 Mrps27 Msantd2 Mtmr7 Mvd Ncam2 Nectin3 Noct Nox4 Nrep Nrg1 NUDT10 Olr59 Paqr9 Parpbp Pcp4 Pex7 Pfkm Pfkp Phgdh
Phlda3 Pik3c3 Pklr Plin2 Pm20d2 Pnisr Polr3g Ppp2r2a Pptc7 Prkab1 Prtg Psat1 Ptprf Ptprs R3hdm2 Rbm39 Rbm5 Reep6 Rexo2 Rgs4 Rnd3 Rnf6 Scd Sdf2l1 Sds
Sesn2 Sez6 Sipa1l2 Skil Slc13a4 Slc16a10 Slc17a3 Slc25a15 Slc29a1 Slc35c2 Slc43a1 Slc44a4 Slc6a9 Slc7a5 Slco1a6 Sltm Snx10 Sp6 Spast Spin2b St6galnac3 St8sia1 Stac3 Steap3 Sult1e1
Tmem163 Tmem97 Tom1l2 Trib1 Trib3 Tsc22d1 Tubb1 Ugdh Uggt1 Ugt2a1 Ugt2b1 Ugt2b34l1 Ugt2b7 Vamp7 Wipi1 Wwc3 Ybx3 Zbtb34 Zdhhc2 Zfp207 Zfp212 Zfp266 Zfp612 Zfp90 Zscan5b
Zwint

Set: 28d PCT
